# NR1I2 KO MOUSE GSE23780 CREEDSID GENE 2165 DOWN

Organism: Mus musculus (genes given as human orthologs)
Source: ChEA3 benchmark signatures
Content: genes that go down after a single transcription factor is knocked out, knocked down or overexpressed (GEO study)

Genes (171):
ABRA, ACSF3, ADGRV1, ALOX12B, AMTN, ANKRD13D, ANKRD55, ANKRD7, ANO3, ANO4, APBA2, APOL6, ARMC12, ASB18, ASB9, B3GNT4, BUD13, CAV3, CBY2, CCDC112, CCDC18, CD33, CDKN1A, CDRT4, CDX1,
CEP78, CFAP184, CFD, CHODL, CHRM1, CHRM4, CHRNA2, CIC, CITED1, CLCN1, CLDN23, CLIC3, CLXN, CNGA1, CNN1, CTRL, CYLC2, CYP27B1, DBX2, DCLRE1C, DEFA5, DHRS7C, DKK2, DMBT1, DMBX1,
DOK5, DRAM1, ECEL1, ENKUR, ESR2, FAM217A, FBLN7, FGF2, FREM1, GABRB1, GAPDHS, GBX1, GCNT3, GFAP, GJA5, GLIPR1L1, GP2, GPR179, GTF2A1L, GUCA2A, GUCY1A2, H1-8, H2AB1, HID1, HOXD4,
HSPA1L, IGSF6, IMPG1, INPP5J, IP6K3, KAZALD1, KCNH8, KIF26A, KIF2B, KIF4A, KLHL35, KRTAP26-1, LCA5L, LONRF1, LPAR2, LRCOL1, LRFN2, LYZL1, MAMDC4, MAP4K1, MARCO, MATN4, MCEMP1, MOXD1, MRI1,
MRPL41, MS4A10, NEAT1, NHERF4, NKPD1, NKX6-2, NKX6-3, NPB, ONECUT3, ORAI2, OSBPL10, OTX1, OXTR, PCDH20, PCDHB4, PCDHB5, PDLIM4, PDZRN4, PFN3, PGBD5, PIWIL1, PLA2G5, PLD6, PLS1, PNLDC1,
POU2F3, PRMT8, PRR18, PRR32, PRSS42P, RAB30, RAD9B, RASGRF2, RND2, RPS16, RPUSD4, SAA2, SAMD10, SCARA5, SEC14L1, SIT1, SLC18A2, SLC25A14, SLC28A3, SLC6A16, SLC6A5, SPAM1, SPMAP2, SRM, SYT5,
TANC1, TAS1R2, TBC1D10C, TBC1D2, TCF23, TDRD1, TEX101, TFAP2E, TMEM18, TMEM98, TMOD1, TMSB15A, TNMD, TPPP3, TRIM67, UBQLN3, UPK1A, VGF, WDR64, WHR1, WNT1
